Organism: Homo sapiens
Source: Harmonizome dataset CM4AI KOLF21J CRISPRi Gene Perturbation Atlas
Set type: gene perturbation
Association: gene-gene perturbation associations by differential expression of gene A following perturbation of gene B
Measurement: gene expression by RNA-seq

Increased expression (225):
GUCY2F, RTBDN, ASB9, ITK, ZNF843, HPR, PAG1, TCF21, PCDHB1, SHISA8, ABCA10, IFIT2, ROM1, PTGS1, KCNE2, HTR6, MYL3, ERFE, DIPK1C, PTGER1, PRODH2, CMBL, PCDHB6, TNFSF15, RIMBP2,
SLC6A18, ALB, BTC, FGD2, TMCO2, NOXO1, GLUD2, CRISP3, AZGP1, DEFB106B, UBE2U, SFTPD, BHLHE40, CORO6, CACNG1, TNS4, LCN12, NUDT18, CA6, ALPK2, DRICH1, CXorf65, PAX5, SLC15A5, LYVE1,
HSD3B2, SULT1A4, SLC30A2, TNFSF10, RHO, SPMIP11, TMPRSS6, OR1C1, LY6K, GCSAM, GATA6, CLEC6A, CBS, MLANA, CCDC42, SLC2A9, SPRR2F, CIROZ, SPMIP9, ERLN, C1orf232, H4C14, PPP1R2C, JAML, CCDC187,
PLAAT2, IL16, WNT9B, NPIPB7, CHRD, ERVFRD-1, IRF5, OAS1, PCDHA3, LIPK, PTTG2, ACR, RNF151, FCGR2A, C10orf67, FRK, CDKN2A, EXOC3L1, KDM4A, LEF1, TPTE, ZNF575, OR2A14, CXCL16, FER1L6,
AURKA, CXCR5, ADAM7, CGB2, ODF1, ENTPD8, TMEM139, CATIP, CWH43, AQP6, KLK7, ACSF2, UBE2D3, PCDHGB4, NPPA, GAL3ST2, TMEM132E, AKR1B15, MRLN, F10, C8B, ABO, ARL13A, EFCC1, LY6G6D,
TSPAN19, SLC22A2, TEX26, TMEM255A, ZPBP, GOLGA8R, CYP2D6, AKR7A3, BCL2L15, COL9A2, MORN5, B4GALNT2, B4GALNT1, NT5C1B, TMEM31, GPR62, PRTN3, CCDC170, GABRD, BMP3, ABCD2, GRAPL, KIF19, RPEL1, MMEL1,
NNMT, IFNK, RDH16, LPA, SSX3, LANCL3, OR52I2, TCN1, CD33, RTN4RL1, PRSS55, SLC22A7, MEIG1, PPEF2, HES2, CYP27B1, SLITRK2, PSMD1, EEF1E1, CREB1, TMEM128, TCEAL3, PAM16, MEX3D, VSTM1,
RASA4B, TIMCC, PSPN, ATG16L1, ZNF142, ETFB, SAR1A, PLCD3, AKAP14, DCUN1D1, HNF1B, RSPH14, MTMR11, HVCN1, IQSEC1, YIPF5, ODC1, PIP5K1C, BRCA1, DHFR, RTN4IP1, SMIM3, PFDN4, PHF10, SLC25A37,
CFAP97, PPP1CC, ARHGAP33, LRRC49, MAGEF1, ZFP14, SACK1E, DRAM1, MRPS15, ACTB, GCK, LRP2, HCFC1R1, BABAM1, AKAP8, TRAK2, RSL1D1, MCAM, ACVR1B, CDCA7, PNPLA7, GPX7, CD4, POGK, ZW10

Decreased expression (150):
ZRANB2, ZNF233, MBNL1, CD34, EQTN, OR2A7, ZFP28, DCST2, CKM, DNAH6, ENPP3, MST1R, MYH15, SNTN, GH2, AJAP1, SNCA, GJD2, SHKBP1, ST8SIA4, EPHX4, GFAP, C19orf38, RGL4, CD68,
RNPEPL1, FOXJ1, CEP126, ITGB1BP2, KISS1R, COTL1, ALDH8A1, TECTA, ACRBP, DLK2, RAP1A, ARHGAP21, NAA15, TEDC1, PANK4, APH1A, CDH22, VWF, ANKFN1, GRAMD1A, CCDC73, NTN5, ODAD1, CATSPERQ, ESPNL,
AQP5, HTR3E, RGS11, PCDHAC2, VILL, PREPL, SLC25A5, EMC9, IFIH1, FKBPL, CCDC7, FKBP14, PACRG, CD2BP2, TCF15, ARMH3, LSM14A, NCAPH2, CZIB, CCZ1, TMEM121B, DDX11, CCNG1, DNAJC6, HMGCS1,
SH3RF3, C10orf95, FCGBP, FBXO4, BSCL2, CNIH2, MXRA7, EFNB1, MCM9, BEND4, CNP, STK40, NRK, TTC38, ASTE1, CDH1, VSTM2B, HSPB8, IFI27, MIEF2, AQR, MFN2, NFYC, RNF208, BBC3,
LARGE1, INKA1, SMOC1, NCBP3, RAB4A, HLA-DMA, ANKRD6, ACTN1, RELT, PIK3IP1, H4C4, CALD1, SPATC1, NEIL1, CHMP3, SLC7A14, OTUB2, BMP4, LRRN3, TOLLIP, CRIPTO3, HTR1E, SCARF1, PARP2, FCSK,
NOX4, PLXNA2, KLHL29, BBS12, HSH2D, KLKB1, COL11A1, GLIS3, RPS6KC1, CACNA1B, PTPRT, ITM2A, THSD7A, GPC4, SPOPL, RNF24, COL24A1, TEDC2, FAM3C, PPP5C, SORD, LMTK2, SPACA6, ZNF787, SLC9D1

Gene set: FTCD
formimidoyltransferase cyclodeaminase. The protein encoded by this gene is a bifunctional enzyme that channels 1-carbon units from formiminoglutamate, a metabolite of the histidine degradation pathway, to the folate pool. Mutations in this gene are associated with glutamate formiminotransferase deficiency. Alternatively spliced transcript variants have been found for this gene.[provided by RefSeq, Dec 2009] (NCBI Entrez Gene Database, 10841)
